Gene list: Lonafarnib_SW 1088
Species: Homo sapiens
Database: Harmonizome dataset Tahoe Therapeutics Tahoe 100M Perturbation Atlas
Description: Lonafarnib perturbation in SW 1088 cell line (Tahoe Therapeutics)
Set type: drug perturbation
Association: gene-drug perturbation associations by differential expression of gene following drug perturbation
Measurement: gene expression by RNA-seq

Increased expression (100):
GAPDH, TGFBI, CD44, IGFBP3, ERRFI1, TRIO, ANXA2, ELL2, NAMPT, SDC4, SOD2, B2M, PLOD2, VEGFA, PRELID2, MYH9, KYNU, HLA-B, FAM13A, FTH1, FNDC3B, ITGA2, NDRG1, STC1, CALR,
AHNAK, HLA-A, CANX, ARRDC3, RAB1A, HNRNPA2B1, HOOK2, TPT1, HIVEP2, FLNA, TNIP1, WTAP, GBE1, ZSWIM6, ITGA5, SLC2A1, ALK, HSP90AA1, SRRM2, KCNMA1, EEF2, HSP90B1, ZNF292, TMSB4X, HIF1A,
RPL37A, PKM, TRA2A, MATR3, SF3B1, SHB, SEC31A, FNIP1, SP100, ZC3HAV1, SERPINE2, ANO6, ERC2, RPS27A, RICTOR, ESYT2, UGCG, GRB10, NEDD4L, FOSL1, NFAT5, BHLHE40, EXT1, MCL1, NAP1L1,
ABL2, SMAD3, EEF1A1, ZBTB20, WWOX, RUNX1, HSP90AB1, ASPH, MAP4K4, BNIP3, UBE2D3, RNF24, ZMIZ1, ECE1, RPS8, SLC2A3, CRIM1, HLA-C, RBM39, MTPN, ATP2B1, IL6, FNDC3A, COL7A1, ZNF395

Decreased expression (100):
COL1A2 SPARC TMSB10 COL1A1 TPM1 CDH13 MT2A CXCL8 LOX COL5A2 SMURF1 EGR1 MAP4 CDK6 TMEM165 COL6A3 COL6A1 EDIL3 RRBP1 SEMA5A TIMP3 EVI5 ESCO1 PLCB4 PSD3
RTN4 EGFR HIPK2 ERBIN POTEF HYCC1 CDC42BPA F3 KMT2C DLG1 TNNC1 TFPI ANKIB1 GARS1 TPM4 IGF2BP2 KAZN KLF7 GORASP2 RAPGEF2 ARF4 SLC38A2 MAP1B PHLDA1 PARD3
CHD1 DDX5 RNF145 ASPM ACBD3 WWC2 CAPN2 TUBA1B CENPF NBEAL1 SLFN5 SMYD3 IARS1 BRWD3 CYP1B1 TAGLN2 RAD21 SCFD2 RALGAPB THOC2 FAM133B RAB13 GNB2 ENO2 RB1CC1
FRMD4A CEP350 PDE10A CDCA2 NSD3 OSBP BIRC6 TRAPPC10 ALDH1L2 TLK1 AK1 LUC7L ZFP36L1 HSPA5 ZMYM2 AKAP13 PRKD1 TPX2 HNRNPR MMAB KIF1B FBN1 SERPINH1 CA12 AGRN
